Gene list: CRCGN017_MCF10A.TP53.M_24H:I15
Species: Homo sapiens
Database: Harmonizome dataset Carcinogenome Chemical Perturbation Carcinogenicity Signatures
Description: trans-cinnamaldehyde 11.2 um perturbation at 24 h in MCF10A.TP53.M (Carcinogenome)
Set type: small molecule perturbation
Association: gene-small molecule perturbation associations by differential expression of gene following small molecule perturbation
Measurement: gene expression by L1000 assay

Increased expression (15):
PPP1R13B, EPHB2, PPOX, DHRS2, APBB2, UGDH, ACAA1, CIRBP, MELK, TOMM34, TYK2, NTHL1, ZNF211, KLF2, DUSP11

Decreased expression (31):
- DERA (deoxyribose-phosphate aldolase)
- PUF60 (poly(U) binding splicing factor 60)
- PCNA (proliferating cell nuclear antigen)
- CCNB1 (cyclin B1)
- LSM5 (LSM5 homolog, U6 small nuclear RNA and mRNA degradation associated)
- RNF167 (ring finger protein 167)
- TLE1 (TLE family member 1, transcriptional corepressor)
- C1QBP (complement C1q binding protein)
- C2CD5 (C2 calcium dependent domain containing 5)
- FCER1G (Fc epsilon receptor Ig)
- PIK3C2G (phosphatidylinositol-4-phosphate 3-kinase catalytic subunit type 2 gamma)
- TOMM70 (translocase of outer mitochondrial membrane 70)
- MSMO1 (methylsterol monooxygenase 1)
- PBLD (phenazine biosynthesis like protein domain containing)
- SCRIB (scribble planar cell polarity protein)
- ANKRD44 (ankyrin repeat domain 44)
- FGF4 (fibroblast growth factor 4)
- TNFSF12 (TNF superfamily member 12)
- HSD3B2 (hydroxy-delta-5-steroid dehydrogenase, 3 beta- and steroid delta-isomerase 2)
- WBP11 (WW domain binding protein 11)
- MRPS17 (mitochondrial ribosomal protein S17)
- AVL9 (AVL9 cell migration associated)
- HPS4 (HPS4 biogenesis of lysosomal organelles complex 3 subunit 2)
- RAB38 (RAB38, member RAS oncogene family)
- ITPA (inosine triphosphatase)
- KRT14 (keratin 14)
- ABHD6 (abhydrolase domain containing 6, acylglycerol lipase)
- MAN2A1 (mannosidase alpha class 2A member 1)
- PPWD1 (peptidylprolyl isomerase domain and WD repeat containing 1)
- CCT6A (chaperonin containing TCP1 subunit 6A)
- GPAA1 (glycosylphosphatidylinositol anchor attachment 1)
